Indacaterol (maleate)_HOP62
Homo sapiens, Harmonizome dataset Tahoe Therapeutics Tahoe 100M Perturbation Atlas

Indacaterol (maleate) perturbation in HOP62 cell line (Tahoe Therapeutics)

Set type: drug perturbation
Association: gene-drug perturbation associations by differential expression of gene following drug perturbation
Measurement: gene expression by RNA-seq

Increased expression (100):
- SERPINE1 (serpin family E member 1)
- ELL2 (elongation factor for RNA polymerase II 2)
- HSP90AB1 (heat shock protein 90 alpha family class B member 1)
- RTN4 (reticulon 4)
- NAMPT (nicotinamide phosphoribosyltransferase)
- VCL (vinculin)
- SPAG9 (sperm associated antigen 9)
- ITGB1 (integrin subunit beta 1)
- RNF145 (ring finger protein 145)
- NUP58 (nucleoporin 58)
- SLC2A3 (solute carrier family 2 member 3)
- ZNF292 (zinc finger protein 292)
- MT2A (metallothionein 2A)
- USP3 (ubiquitin specific peptidase 3)
- RBPJ (recombination signal binding protein for immunoglobulin kappa J region)
- KDM3A (lysine demethylase 3A)
- HIF1A (hypoxia inducible factor 1 subunit alpha)
- EGR1 (early growth response 1)
- RLF (RLF zinc finger)
- MAP4K4 (mitogen-activated protein kinase kinase kinase kinase 4)
- OGA (O-GlcNAcase)
- PSMD14 (proteasome 26S subunit, non-ATPase 14)
- RBM39 (RNA binding motif protein 39)
- PTMA (prothymosin alpha)
- UBR5 (ubiquitin protein ligase E3 component n-recognin 5)
- SPARC (secreted protein acidic and cysteine rich)
- PLAUR (plasminogen activator, urokinase receptor)
- MYH9 (myosin heavy chain 9)
- CAPRIN2 (caprin family member 2)
- FAM13A (family with sequence similarity 13 member A)
- PTPN12 (protein tyrosine phosphatase non-receptor type 12)
- TFG (trafficking from ER to golgi regulator)
- QKI (QKI, KH domain containing RNA binding)
- VAPA (VAMP associated protein A)
- ATP13A3 (ATPase 13A3)
- SETD5 (SET domain containing 5)
- JARID2 (jumonji and AT-rich interaction domain containing 2)
- NECTIN2 (nectin cell adhesion molecule 2)
- CLIC4 (CLIC family member 4)
- WDR45B (WD repeat domain 45B)
- MSN (moesin)
- KMT2E (lysine methyltransferase 2E (inactive))
- FAM162A (family with sequence similarity 162 member A)
- RICTOR (RPTOR independent companion of MTOR complex 2)
- ERO1A (endoplasmic reticulum oxidoreductase 1 alpha)
- CORO1C (coronin 1C)
- MATR3 (matrin 3)
- SSBP2 (single stranded DNA binding protein 2)
- RAB1A (RAB1A, member RAS oncogene family)
- MARCHF6 (membrane associated ring-CH-type finger 6)
- FNDC3B (fibronectin type III domain containing 3B)
- VMP1 (vacuole membrane protein 1)
- TOP2B (DNA topoisomerase II beta)
- WAC (WW domain containing adaptor with coiled-coil)
- HPCAL1 (hippocalcin like 1)
- SPRED2 (sprouty related EVH1 domain containing 2)
- TM9SF3 (transmembrane 9 superfamily member 3)
- NDUFV2 (NADH:ubiquinone oxidoreductase core subunit V2)
- NPTN (neuroplastin)
- RASA3 (RAS p21 protein activator 3)
- MAP3K2 (mitogen-activated protein kinase kinase kinase 2)
- ZFAND3 (zinc finger AN1-type containing 3)
- DHX15 (DEAH-box helicase 15)
- KLF7 (KLF transcription factor 7)
- IER3 (immediate early response 3)
- CCNL1 (cyclin L1)
- HOOK2 (hook microtubule tethering protein 2)
- ACTR3 (actin related protein 3)
- NPM1 (nucleophosmin 1)
- MIS18BP1 (MIS18 binding protein 1)
- SPRED1 (sprouty related EVH1 domain containing 1)
- MT1X (metallothionein 1X)
- RYBP (RING1 and YY1 binding protein)
- SUCO (SUN domain containing ossification factor)
- B2M (beta-2-microglobulin)
- RASA2 (RAS p21 protein activator 2)
- KHDRBS3 (KH RNA binding domain containing, signal transduction associated 3)
- ACTN1 (actinin alpha 1)
- YWHAZ (tyrosine 3-monooxygenase/tryptophan 5-monooxygenase activation protein zeta)
- ADAM17 (ADAM metallopeptidase domain 17)
- HIVEP2 (HIVEP zinc finger 2)
- PPP2R2A (protein phosphatase 2 regulatory subunit Balpha)
- CHD1 (chromodomain helicase DNA binding protein 1)
- PPARD (peroxisome proliferator activated receptor delta)
- YES1 (YES proto-oncogene 1, Src family tyrosine kinase)
- PUM2 (pumilio RNA binding family member 2)
- CTNNA1 (catenin alpha 1)
- SEPTIN7 (septin 7)
- PGK1 (phosphoglycerate kinase 1)
- TRA2A (transformer 2 alpha homolog)
- FOXJ3 (forkhead box J3)
- PUM1 (pumilio RNA binding family member 1)
- TOP1 (DNA topoisomerase I)
- CD109 (CD109 molecule)
- PABPC1 (poly(A) binding protein cytoplasmic 1)
- HELZ (helicase with zinc finger)
- BASP1 (brain abundant membrane attached signal protein 1)
- TSC22D2 (TSC22 domain family member 2)
- TFRC (transferrin receptor)
- TUBB6 (tubulin beta 6 class V)

Decreased expression (100):
- HMGA2 (high mobility group AT-hook 2)
- FN1 (fibronectin 1)
- HSP90B1 (heat shock protein 90 beta family member 1)
- VIM (vimentin)
- KCNMA1 (potassium calcium-activated channel subfamily M alpha 1)
- CDH13 (cadherin 13)
- COL5A1 (collagen type V alpha 1 chain)
- HSPA5 (heat shock protein family A (Hsp70) member 5)
- GAPDH (glyceraldehyde-3-phosphate dehydrogenase)
- SIPA1L3 (signal induced proliferation associated 1 like 3)
- NAV1 (neuron navigator 1)
- HSP90AA1 (heat shock protein 90 alpha family class A member 1)
- IGF2 (insulin like growth factor 2)
- MAML3 (mastermind like transcriptional coactivator 3)
- GBE1 (1,4-alpha-glucan branching enzyme 1)
- CXCL8 (C-X-C motif chemokine ligand 8)
- AFF3 (ALF transcription elongation factor 3)
- ASPH (aspartate beta-hydroxylase)
- RBMS3 (RNA binding motif single stranded interacting protein 3)
- NALF1 (NALCN channel auxiliary factor 1)
- ATXN1 (ataxin 1)
- LAMB3 (laminin subunit beta 3)
- TPT1 (tumor protein, translationally-controlled 1)
- P4HB (prolyl 4-hydroxylase subunit beta)
- ACTG1 (actin gamma 1)
- FMN1 (formin 1)
- TAS2R14 (taste 2 receptor member 14)
- ZBTB20 (zinc finger and BTB domain containing 20)
- RAI14 (retinoic acid induced 14)
- AGAP1 (ArfGAP with GTPase domain, ankyrin repeat and PH domain 1)
- RPLP1 (ribosomal protein lateral stalk subunit P1)
- DTNA (dystrobrevin alpha)
- RPS6 (ribosomal protein S6)
- ENO1 (enolase 1)
- PRELID2 (PRELI domain containing 2)
- BACE2 (beta-secretase 2)
- FRMD4A (FERM domain containing 4A)
- NAV2 (neuron navigator 2)
- GOLGB1 (golgin B1)
- PFKFB4 (6-phosphofructo-2-kinase/fructose-2,6-biphosphatase 4)
- DIAPH2 (diaphanous related formin 2)
- AHNAK (AHNAK nucleoprotein)
- RPS8 (ribosomal protein S8)
- CCND1 (cyclin D1)
- UACA (uveal autoantigen with coiled-coil domains and ankyrin repeats)
- COL6A3 (collagen type VI alpha 3 chain)
- RPL9 (ribosomal protein L9)
- FNIP1 (folliculin interacting protein 1)
- CHD9 (chromodomain helicase DNA binding protein 9)
- PCBP3 (poly(rC) binding protein 3)
- ATRX (ATRX chromatin remodeler)
- ANKRD12 (ankyrin repeat domain 12)
- DST (dystonin)
- APOLD1 (apolipoprotein L domain containing 1)
- ARHGAP22 (Rho GTPase activating protein 22)
- HM13 (histocompatibility minor 13)
- EGFR (epidermal growth factor receptor)
- RPL12 (ribosomal protein L12)
- EFNA5 (ephrin A5)
- MYO9A (myosin IXA)
- MORF4L2 (mortality factor 4 like 2)
- RAD51B (RAD51 paralog B)
- TANC2 (tetratricopeptide repeat, ankyrin repeat and coiled-coil containing 2)
- NDRG1 (N-myc downstream regulated 1)
- ITPR1 (inositol 1,4,5-trisphosphate receptor type 1)
- LIMCH1 (LIM and calponin homology domains 1)
- PRH1 (proline rich protein HaeIII subfamily 1)
- RPTOR (regulatory associated protein of MTOR complex 1)
- PDIA3 (protein disulfide isomerase family A member 3)
- ANTXR1 (ANTXR cell adhesion molecule 1)
- PDE10A (phosphodiesterase 10A)
- MMP12 (matrix metallopeptidase 12)
- GRB10 (growth factor receptor bound protein 10)
- INTS6 (integrator complex subunit 6)
- MYO10 (myosin X)
- SUPT3H (SPT3 homolog, SAGA and STAGA complex component)
- SEPTIN2 (septin 2)
- CFAP20DC (CFAP20 domain containing)
- EHBP1 (EH domain binding protein 1)
- HMGA1 (high mobility group AT-hook 1)
- ANXA2 (annexin A2)
- RPL35A (ribosomal protein L35a)
- CALM1 (calmodulin 1)
- BRIP1 (BRCA1 interacting DNA helicase 1)
- C2CD2 (C2 calcium dependent domain containing 2)
- GFPT1 (glutamine--fructose-6-phosphate transaminase 1)
- RPS24 (ribosomal protein S24)
- SQSTM1 (sequestosome 1)
- FBXL2 (F-box and leucine rich repeat protein 2)
- BPTF (bromodomain PHD finger transcription factor)
- MBD5 (methyl-CpG binding domain protein 5)
- LIMS1 (LIM zinc finger domain containing 1)
- MARCHF3 (membrane associated ring-CH-type finger 3)
- SLC25A37 (solute carrier family 25 member 37)
- FAM114A1 (family with sequence similarity 114 member A1)
- DOCK5 (dedicator of cytokinesis 5)
- RPLP0 (ribosomal protein lateral stalk subunit P0)
- RIN2 (Ras and Rab interactor 2)
- ZCCHC7 (zinc finger CCHC-type containing 7)
- RFX8 (regulatory factor X8)
